Organism: Homo sapiens
Source: Harmonizome dataset CMAP Signatures of Differentially Expressed Genes for Small Molecules
Set type: small molecule perturbation
Association: gene-small molecule associations by differential expression of gene following small molecule perturbation
Measurement: gene expression by microarray

Increased expression (98):
- ABCA7 (ATP binding cassette subfamily A member 7)
- ACOT11 (acyl-CoA thioesterase 11)
- ACTN2 (actinin alpha 2)
- AP1S2 (adaptor related protein complex 1 subunit sigma 2)
- AP2A2 (adaptor related protein complex 2 subunit alpha 2)
- ARAP1 (ArfGAP with RhoGAP domain, ankyrin repeat and PH domain 1)
- ARFRP1 (ARF related protein 1)
- ATP2A3 (ATPase sarcoplasmic/endoplasmic reticulum Ca2+ transporting 3)
- B4GALT7 (beta-1,4-galactosyltransferase 7)
- C6orf47 (chromosome 6 open reading frame 47)
- CAPN5 (calpain 5)
- CDC14A (cell division cycle 14A)
- CDC14B (cell division cycle 14B)
- CDH6 (cadherin 6)
- CDKN2A (cyclin dependent kinase inhibitor 2A)
- CEACAM6 (CEA cell adhesion molecule 6)
- CEP152 (centrosomal protein 152)
- CNPY4 (canopy FGF signaling regulator 4)
- COBLL1 (cordon-bleu WH2 repeat protein like 1)
- COL6A1 (collagen type VI alpha 1 chain)
- CPTP (ceramide-1-phosphate transfer protein)
- CTC1 (CST telomere replication complex component 1)
- CYP1A1 (cytochrome P450 family 1 subfamily A member 1)
- DGCR11 (DiGeorge syndrome critical region gene 11)
- DIO2 (iodothyronine deiodinase 2)
- ELOVL5 (ELOVL fatty acid elongase 5)
- ELSPBP1 (epididymal sperm binding protein 1)
- EMC1 (ER membrane protein complex subunit 1)
- ERN2 (endoplasmic reticulum to nucleus signaling 2)
- ETS2 (ETS proto-oncogene 2, transcription factor)
- FKBP14 (FKBP prolyl isomerase 14)
- FLJ11292
- FOXO1 (forkhead box O1)
- FZD7 (frizzled class receptor 7)
- GDPD5 (glycerophosphodiester phosphodiesterase domain containing 5)
- GIT2 (GIT ArfGAP 2)
- GPRIN2 (G protein regulated inducer of neurite outgrowth 2)
- HFE (homeostatic iron regulator)
- HLCS (holocarboxylase synthetase)
- HPS1 (HPS1 biogenesis of lysosomal organelles complex 3 subunit 1)
- HPS4 (HPS4 biogenesis of lysosomal organelles complex 3 subunit 2)
- IGLL3P (immunoglobulin lambda like polypeptide 3, pseudogene)
- IKBKE (inhibitor of nuclear factor kappa B kinase subunit epsilon)
- IL17RA (interleukin 17 receptor A)
- INPP4A (inositol polyphosphate-4-phosphatase type I A)
- KCNJ3 (potassium inwardly rectifying channel subfamily J member 3)
- LRRC20 (leucine rich repeat containing 20)
- LZTS3 (leucine zipper tumor suppressor family member 3)
- MAP1B (microtubule associated protein 1B)
- MEAK7 (MTOR associated protein MEAK7)
- MED16 (mediator complex subunit 16)
- MFNG (MFNG O-fucosylpeptide 3-beta-N-acetylglucosaminyltransferase)
- MITF (melanocyte inducing transcription factor)
- MVP (major vault protein)
- MXD4 (MAX dimerization protein 4)
- NADK (NAD kinase)
- NIPAL2 (NIPA like domain containing 2)
- NMT2 (N-myristoyltransferase 2)
- OGFOD2 (2-oxoglutarate and iron dependent oxygenase domain containing 2)
- OR7E156P (olfactory receptor family 7 subfamily E member 156 pseudogene)
- OSMR (oncostatin M receptor)
- PCDH12 (protocadherin 12)
- PCGF2 (polycomb group ring finger 2)
- PLCG1 (phospholipase C gamma 1)
- PPIL2 (peptidylprolyl isomerase like 2)
- PRR4 (proline rich 4)
- PRRG2 (proline rich and Gla domain 2)
- PTCRA (pre T cell antigen receptor alpha)
- PTMS (parathymosin)
- QKI (QKI, KH domain containing RNA binding)
- RAB6A (RAB6A, member RAS oncogene family)
- RECQL5 (RecQ like helicase 5)
- RPL10L (ribosomal protein L10 like)
- SAFB2 (scaffold attachment factor B2)
- SERPINA1 (serpin family A member 1)
- SFTPC (surfactant protein C)
- SH2B1 (SH2B adaptor protein 1)
- SH3BP2 (SH3 domain binding protein 2)
- SIDT2 (SID1 transmembrane family member 2)
- SLC16A5 (solute carrier family 16 member 5)
- SLC30A5 (solute carrier family 30 member 5)
- SLC35D1 (solute carrier family 35 member D1)
- SLC38A12 (solute carrier family 38 member 12)
- SLC9A1 (solute carrier family 9 member A1)
- SND1-IT1 (SND1 intronic transcript 1)
- TAF9B (TATA-box binding protein associated factor 9b)
- TAFAZZIN (tafazzin, phospholipid-lysophospholipid transacylase)
- TCF7 (transcription factor 7)
- TMEM242 (transmembrane protein 242)
- TP53I11 (tumor protein p53 inducible protein 11)
- TRPV1 (transient receptor potential cation channel subfamily V member 1)
- U2AF2 (U2 small nuclear RNA auxiliary factor 2)
- UBXN1 (UBX domain protein 1)
- WSB1 (WD repeat and SOCS box containing 1)
- ZKSCAN5 (zinc finger with KRAB and SCAN domains 5)
- ZNF318 (zinc finger protein 318)
- ZNF589 (zinc finger protein 589)
- ZNF76 (zinc finger protein 76)

Decreased expression (100):
- MACO1 (macoilin 1)
- DTWD1 (DTW motif tRNA-uridine aminocarboxypropyltransferase 1)
- SIRAL2 (SIR2 antiphage like 2)
- FKBP10 (FKBP prolyl isomerase 10)
- ANKS1A (ankyrin repeat and sterile alpha motif domain containing 1A)
- THNSL1 (threonine synthase like 1)
- KIF4A (kinesin family member 4A)
- HLA-DRB1 (major histocompatibility complex, class II, DR beta 1)
- IFI6 (interferon alpha inducible protein 6)
- STK16 (serine/threonine kinase 16)
- KLF10 (KLF transcription factor 10)
- TPST2 (tyrosylprotein sulfotransferase 2)
- MKNK2 (MAPK interacting serine/threonine kinase 2)
- NVL (nuclear VCP like)
- MTG1 (mitochondrial ribosome associated GTPase 1)
- MYBBP1A (MYB binding protein 1a)
- AFF4 (ALF transcription elongation factor 4)
- FSD1 (fibronectin type III and SPRY domain containing 1)
- LINC00115 (long independently transcribed non-coding RNA 115)
- CHST12 (carbohydrate sulfotransferase 12)
- F3 (coagulation factor III, tissue factor)
- H1-3 (H1.3 linker histone, cluster member)
- PCSK7 (proprotein convertase subtilisin/kexin type 7)
- LIG4 (DNA ligase 4)
- POLD4 (DNA polymerase delta 4, accessory subunit)
- CYB5R1 (cytochrome b5 reductase 1)
- MCOLN3 (mucolipin TRP cation channel 3)
- PIGT (phosphatidylinositol glycan anchor biosynthesis class T)
- ZNF365 (zinc finger protein 365)
- ZNF302 (zinc finger protein 302)
- TRMU (tRNA mitochondrial 2-thiouridylase)
- AEN (apoptosis enhancing nuclease)
- ZNF134 (zinc finger protein 134)
- TYW1 (tRNA-yW synthesizing protein 1 homolog)
- RNF121 (ring finger protein 121)
- NDUFAF7 (NADH:ubiquinone oxidoreductase complex assembly factor 7)
- RP2 (RP2 activator of ARL3 GTPase)
- TRMT11 (tRNA methyltransferase 11)
- LY6D (lymphocyte antigen 6 family member D)
- TXLNG (taxilin gamma)
- TOGARAM1 (TOG array regulator of axonemal microtubules 1)
- DNAAF2 (dynein axonemal assembly factor 2)
- NPM3 (nucleophosmin/nucleoplasmin 3)
- CLEC16A (C-type lectin domain containing 16A)
- TMEM185B (transmembrane protein 185B)
- SUV39H2 (SUV39H2 histone lysine methyltransferase)
- KMT5A (lysine methyltransferase 5A)
- CYB5R4 (cytochrome b5 reductase 4)
- ZNF324 (zinc finger protein 324)
- SLC17A5 (solute carrier family 17 member 5)
- FAM86C1P (family with sequence similarity 86 member C1, pseudogene)
- H1-0 (H1.0 linker histone)
- ZNF254 (zinc finger protein 254)
- VPS39 (VPS39 subunit of HOPS complex)
- PDLIM2 (PDZ and LIM domain 2)
- AP1G2 (adaptor related protein complex 1 subunit gamma 2)
- MIS12 (MIS12 kinetochore complex component)
- BPGM (bisphosphoglycerate mutase)
- LMNB1 (lamin B1)
- TIGAR (TP53 induced glycolysis regulatory phosphatase)
- CRELD1 (CRELD disulfide isomerase 1)
- ODF2 (outer dense fiber of sperm tails 2)
- SCYL2 (SCY1 like pseudokinase 2)
- MTMR12 (myotubularin related protein 12)
- UEVLD (UEV and lactate/malate dehyrogenase domains)
- RIPK1 (receptor interacting serine/threonine kinase 1)
- DHRS11 (dehydrogenase/reductase 11)
- GUF1 (GTP binding elongation factor GUF1)
- ZFP69B (ZFP69 zinc finger protein B)
- ARHGEF26 (Rho guanine nucleotide exchange factor 26)
- LOC202181
- ZNF675 (zinc finger protein 675)
- CEP97 (centrosomal protein 97)
- IFNGR2 (interferon gamma receptor 2)
- PUS7L (pseudouridine synthase 7 like)
- NUP85 (nucleoporin 85)
- THG1L (tRNA-histidine guanylyltransferase 1 like)
- CLSTN1 (calsyntenin 1)
- NPL (N-acetylneuraminate pyruvate lyase)
- CEP85 (centrosomal protein 85)
- CLDND1 (claudin domain containing 1)
- THOP1 (thimet oligopeptidase 1)
- MPDU1 (mannose-P-dolichol utilization defect 1)
- DDX43 (DEAD-box helicase 43)
- ANXA2P3 (annexin A2 pseudogene 3)
- TAF15 (TATA-box binding protein associated factor 15)
- YRDC (yrdC N6-threonylcarbamoyltransferase domain containing)
- NT5C (5', 3'-nucleotidase, cytosolic)
- GHR (growth hormone receptor)
- HP1BP3 (heterochromatin protein 1 binding protein 3)
- IMPACT (impact RWD domain protein)
- ABCC6 (ATP binding cassette subfamily C member 6)
- NUP42 (nucleoporin 42)
- ERH (ERH mRNA splicing and mitosis factor)
- LRRC8E (leucine rich repeat containing 8 VRAC subunit E)
- BMAL2 (basic helix-loop-helix ARNT like 2)
- NDE1 (nudE neurodevelopment protein 1)
- PTTG3P (pituitary tumor-transforming 3, pseudogene)
- AMDHD2 (amidohydrolase domain containing 2)
- SULT2B1 (sulfotransferase family 2B member 1)

Gene set: zaprinast-5349
